Organism: Homo sapiens
Source: Harmonizome dataset LINCS L1000 CMAP Signatures of Differentially Expressed Genes for Small Molecules
Set type: small molecule perturbation
Association: gene-small molecule associations by differential expression of gene following small molecule perturbation
Measurement: gene expression by L1000 assay

Increased expression (153):
1060P11.3, ABCG1, ACKR3, ACSF2, ADD3, ADH1C, AKR1C3, ALDH5A1, ALDOB, ALDOC, AMACR, ASAH1, ATP9A, BANK1, BDH2, BNIP3L, CADM1, CAT, CBLB, CCN3, CCNG1, CCNG2, CDKN1C, CEBPA, CELF2,
CEP70, CFB, CFI, CLIC5, CMAHP, CYP4B1, DAB2, DACH1, DDAH2, DDX17, DECR1, DEFB1, DEPTOR, EMX2, EPB41L4B, EPHB2, ERBB3, ERBB4, F13A1, FAM107A, FBN2, FOLR1, FOSL2, FOXO3, FOXO4,
FTH1, GLUL, GPX3, GRAMD2B, GSN, GSTA1, GULP1, H2AC6, H2BC5, HBP1, HEY1, HLA-DQA1, HMOX1, IFITM1, KCNJ16, KCNMA1, KDM3A, KLHL24, LCN2, LIMK2, LXN, LZTFL1, MAF, MID1, MME,
MTSS1, MVP, MXI1, MYLIP, NDRG1, NME5, NMRK1, NPC2, NRCAM, NUPR1, ORAI3, PACSIN3, PALLD, PBLD, PBXIP1, PCK1, PDCD4, PDZK1, PDZK1IP1, PHYH, PIK3IP1, PIK3R1, PIK3R3, PLCB1, PROM1,
PROS1, PRR15L, PSMB8, PTGER4, PTN, QPCT, QPRT, RAB11FIP2, RAB29, RAB9A, RARRES1, RBKS, REEP1, REG1A, REG3A, RPL31, RRAGD, SAT1, SCGB2A1, SELENBP1, SELENOP, SERINC5, SESN1, SH3BGRL, SLC3A1,
SLC4A4, SNX2, SOX4, ST13, ST6GALNAC2, STC1, SULF1, SYNGR1, TMT1A, TOX, TPM1, TPP1, TSC22D3, TSPAN7, TSPOAP1, TTC39A, TUBA1A, UCP2, UQCRB, VEGFA, VPS13B, WBP1L, WDR45, WFDC2, WIF1,
YPEL5, ZBTB10, ZHX2

Decreased expression (141):
ABCE1, ADORA2B, AMD1, AREG, ASF1B, ASNS, AURKA, BIRC5, BMAL2, BOP1, BYSL, C1QBP, CCNA2, CCNB2, CD320, CDC20, CDC25A, CDC6, CDK1, CENPU, CEP55, CHEK2, CKS1B, CKS2, CSE1L,
CXCL9, DDX21, DKC1, DKK1, DNAJA3, DTL, DUSP6, ECT2, EGR2, EIF5A, ELOVL6, ENO1, EREG, EXO1, FABP5, FABP7, FASN, FBL, FEN1, FN1, FOSL1, FST, GAL, GART, GEMIN4,
GINS2, HMGB2, HPRT1, HSPA8, HSPD1, IARS1, IER3, IFRD2, INPP1, ITGB5, KRT13, KRT18, LBR, LDHA, LMNB2, LOXL1, LTF, MAD2L1, MALL, MCM10, MCM2, MCM3, MCM4, MCM5, MCM6,
MCM7, MELK, MKI67, MRTO4, MTCL1, MYBL2, MYC, NAT10, NCAPG, NETO2, NME1, NOLC1, NOP16, NPM3, ODC1, PAICS, PARP2, PBK, PCDH9, PCLAF, PCNA, PFAS, PHLDA1, PHLDA2, PLK1,
PNP, POLE2, PPAT, PRC1, PRMT1, PRMT5, PTGS2, PYCR1, RAD51, RAN, RANBP1, RFC3, RRM1, RRM2, S100P, SERPINB5, SFN, SNRPB, SPINK5, SRM, STEAP1, SUV39H1, TACC3, TCL1A, TGFBR2,
TIPIN, TK1, TMPO, TMX2, TOP2A, TPX2, TRIP13, TYMS, UBE2C, UBE2S, UCK2, UPP1, VRK1, WARS1, YKT6, ZWINT

Gene list: BRD-K37687095_AZD-8330_HT29_24_h_1.11_um
